CRCGN017_MCF10A.WT.HP_24H:M05
Homo sapiens, Harmonizome dataset Carcinogenome Chemical Perturbation Carcinogenicity Signatures

2,4-diaminoanisole sulfate 34.1 um perturbation at 24 h in MCF10A.WT.HP (Carcinogenome)

Set type: small molecule perturbation
Association: gene-small molecule perturbation associations by differential expression of gene following small molecule perturbation
Measurement: gene expression by L1000 assay

Increased expression (32):
- PPARG (peroxisome proliferator activated receptor gamma)
- GSTM2 (glutathione S-transferase mu 2)
- WFS1 (wolframin ER transmembrane glycoprotein)
- SNAP25 (synaptosome associated protein 25)
- FIS1 (fission, mitochondrial 1)
- TCFL5 (transcription factor like 5)
- INTS3 (integrator complex subunit 3)
- RRS1 (regulator of ribosome synthesis 1)
- HBB (hemoglobin subunit beta)
- CCL2 (C-C motif chemokine ligand 2)
- TBX2 (T-box transcription factor 2)
- FAR2 (fatty acyl-CoA reductase 2)
- TIMM22 (translocase of inner mitochondrial membrane 22)
- SKIC8 (SKI8 subunit of superkiller complex)
- HLA-DRA (major histocompatibility complex, class II, DR alpha)
- PKN1 (protein kinase N1)
- IKZF1 (IKAROS family zinc finger 1)
- SMIM40 (small integral membrane protein 40)
- CKMT1A (creatine kinase, mitochondrial 1A)
- NDUFA1 (NADH:ubiquinone oxidoreductase subunit A1)
- CGREF1 (cell growth regulator with EF-hand domain 1)
- IL17RA (interleukin 17 receptor A)
- RNASE4 (ribonuclease A family member 4)
- NEFM (neurofilament medium chain)
- PPP2R2D (protein phosphatase 2 regulatory subunit Bdelta)
- NEFL (neurofilament light chain)
- HBA1 (hemoglobin subunit alpha 1)
- APPL2 (adaptor protein, phosphotyrosine interacting with PH domain and leucine zipper 2)
- SNX17 (sorting nexin 17)
- PSMC4 (proteasome 26S subunit, ATPase 4)
- FZD2 (frizzled class receptor 2)
- AKIRIN1 (akirin 1)

Decreased expression (26):
- KRT14 (keratin 14)
- TIMM17B (translocase of inner mitochondrial membrane 17B)
- HMG20B (high mobility group 20B)
- DNAJA3 (DnaJ heat shock protein family (Hsp40) member A3)
- SGK1 (serum/glucocorticoid regulated kinase 1)
- HSPA8 (heat shock protein family A (Hsp70) member 8)
- PRPF4 (pre-mRNA splicing tri-snRNP complex factor PRPF4)
- LYPLA1 (lysophospholipase 1)
- SLC7A5 (solute carrier family 7 member 5)
- PSMB8 (proteasome 20S subunit beta 8)
- NRIP1 (nuclear receptor interacting protein 1)
- GPKOW (G-patch domain and KOW motifs)
- RBM34 (RNA binding motif protein 34)
- NGRN (neugrin, neurite outgrowth associated)
- ARAF (A-Raf proto-oncogene, serine/threonine kinase)
- APOL1 (apolipoprotein L1)
- APEX2 (apurinic/apyrimidinic endodeoxyribonuclease 2)
- MGRN1 (mahogunin ring finger 1)
- RHOBTB2 (Rho related BTB domain containing 2)
- ALDH8A1 (aldehyde dehydrogenase 8 family member A1)
- HOXC11 (homeobox C11)
- CSRP1 (cysteine and glycine rich protein 1)
- AKIP1 (A-kinase interacting protein 1)
- GMCL1 (germ cell-less 1, spermatogenesis associated)
- ADSS2 (adenylosuccinate synthase 2)
- RAB29 (RAB29, member RAS oncogene family)
